# betamethasone-valerate

Organism: Homo sapiens
Source: Harmonizome dataset LINCS L1000 CMAP Chemical Perturbation Consensus Signatures
Set type: small molecule perturbation
Association: gene-small molecule associations by differential expression of gene following small molecule perturbation
Measurement: gene expression by L1000 assay

Increased expression (231):
LHPP, PITX2, ARMCX6, ECI1, BBX, FBXL15, SPSB3, COX11, PARL, PKIG, ZC4H2, METTL22, CLCN4, VSIG10, IL1B, MUTYH, PPP3CC, GRAMD4, PPP2R5E, FAM13A, NSMCE4A, NIPSNAP3B, CERT1, AURKAIP1, FHIT,
CNPPD1, THPO, C10orf88, C1orf54, KIAA0319L, GTPBP8, C1orf21, NME3, LDLRAD4, EIF2D, MBNL3, ATG101, ARF3, CENPT, NDUFA9, GULP1, FAM204A, DNAJB14, CLPS, ABHD14A, ASB8, SLC25A11, DSN1, RYBP, WSB1,
POP5, POLR2C, WDR13, DYNC2LI1, ADM, TMEM51, PHF1, TTBK2, IST1, RABEP2, LRCH3, MPG, MYG1, PIGQ, H1-10, SLC44A1, PARN, ARL2, KLHDC4, AKR7A2, RALY, BMP2K, SYNJ2BP, STX8, ZNF580,
SCAND1, C1S, PIN4, ADAM7, C2CD5, METTL17, ABHD17A, MLF2, DDO, KHDRBS3, H2BC3, RAB1B, DNAJB2, DRC8, DNAJC4, PEX14, JUND, DIABLO, VPS8, PKDREJ, PYROXD1, PIMREG, SCN4A, SURF1, ZW10,
CROCCP2, AGO3, NACA2, STK39, EIPR1, NFE2L2, MICU1, CARD9, TXN2, CREBL2, SFXN3, CDADC1, NPRL2, STAG3L4, SLC25A12, UPK3A, DALRD3, TRAPPC3, ZNF148, VPS13A, UGT2A3, SYT17, SLC16A7, MYF5, TCEAL1,
WDFY3, TRADD, MAP4K3, THSD7A, TRMT1L, PIN1, ENOX2, MAP3K7, SPATA6, TMEM106C, RAB29, CLSTN3, RIN2, RNFT2, ASB13, CPEB3, SOBP, CCDC15, TMEM186, SULT1C2, ZIC1, SDR39U1, LETMD1, SRRD, HOXA7,
MRPL52, FAM3A, MED27, RETREG2, ALG13, DKFZP586I1420, MACROD1, LZTR1, WDR45, JUP, TTC1, BIN1, ZNF423, IFT46, GSK3B, COQ9, HOMER2, INTS11, CEP70, ABHD10, PPFIBP2, BBS10, KRAS, TMEM260, TAS2R9,
RHOQ, RABGAP1L, STUB1, NDUFAF7, MT1F, MICAL1, DNAJC28, RPH3A, ATRAID, NR1H3, KIAA0586, TBX3, CERS4, CENPM, NDN, COQ7, CHN2, QTGAL, H1-0, ABCA2, SCGN, BABAM1, ATG4B, ZNF234, TIMM8A,
RAB31, CSTF2, CPNE1, MAPK8IP3, RPL23AP7, KCNJ12, PFDN5, ICAM2, GBA1LP, ZNF785, OLFM4, MAP3K20, CLCN5, DET1, MAN1C1, ARMH3, IQGAP2, BBS9, GSTCD, NRIP3, PHC2, NSL1, LAMC3, ZBTB17, ING4,
WWOX, HHIPL2, ARMCX4, JADE1, NR1D2, CPPED1

Decreased expression (233):
FEZ1, ID4, RAB3D, TJP1, MIEF1, MYO10, IQGAP1, ZNF106, PRAMEF11, DUSP14, JPT2, ZC3H13, SMARCA5, NFYA, TGM5, CAPRIN1, MUC16, SEC14L1, TRIM22, CALCRL, NOTCH4, PEA15, CDK5R1, RAC2, ACTR2,
ABCF2, TMED10, ILF2, SMARCC1, STT3A, ADAM20, AP2B1, HSPA4, GRP, DHX9, SLPI, ABCA4, LRRC59, CDK2, RRP1B, TSPAN32, VAPB, SMU1, ARHGEF15, SYPL1, TNNI3, C11orf58, TCP1, SON, TMOD3,
GRAMD2B, API5, MBD2, ANKS1B, HLA-B, PNOC, ZNF550, KANSL3, B2M, COLEC12, PARVA, S1PR1, APLP2, PTBP3, TACR3, PPP1R17, CASR, FOLR1, CASK, LTBP1, OTUB2, CBL, RASGRP3, DONSON, HBE1,
RAB30, RPS3A, MFGE8, BAHD1, ELAVL1, RGCC, ADNP, SERBP1, BLMH, ALPP, TRHR, REC8, PIEZO2, RHOA, PRKDC, ERMP1, CARD14, HLA-C, CTNNA1, ZNF215, STAT2, SLC5A7, PRAMEF12, IVNS1ABP, NCBP1,
CCT2, GJC1, POLR1C, ZNF337, URI1, PRDX6, TSPO2, TARS1, KCNE2, GTF2I, SIGMAR1, SET, WDR91, SIRPA, TRPV4, FRMD8, IL10RB, PHF10, CD8A, MATR3, RUNX3, CD40LG, TRAPPC10, TNFSF8, RGS10,
PLPPR2, GJB5, IKZF3, DRC11, UBR5, PELI1, SNED1, EPS8L2, CEP170B, PRRG3, SRSF1, ARSD, IGFBP3, YBX3, MOCS3, CFAP298, ANP32E, RNPEP, ADPRH, CCNO, ANAPC1, DCTD, TUBA8, WNK1, WNT7A,
CD8B, ZIM2, AKAP11, CDKN1A, IFI16, PDIA5, KCNA2, TRIM25, RBBP4, CBX1, POTEKP, UFM1, ZNF814, RALB, SIM2, ROCK1, ZDHHC14, CLK2, TFDP1, MIA, ELF1, CCT8, POLDIP2, MOB1A, PTPRJ,
DHX32, JAG2, PAICS, SEC24B, CTNNB1, PTPN14, AMBN, RANBP9, RAB2A, IL23A, GLO1, SRF, KLHL11, TNFAIP1, FAM120A, ITGA10, HLA-DRB1, HMGN1, PTP4A1, GPR87, PRNP, PODXL, PCSK6, FAT4, TOMM20,
SPON1, MDH2, RABEP1, ADIPOR1, EIF4H, GPR15, PROP1, HLCS, PROSER1, ASAP1, LUC7L2, RPL7, DTX4, HLA-DOA, GART, HUWE1, SLC7A1, PLAU, MUC5B, GLUD2, MUC1, FXYD3, SMNDC1, HNRNPF, NEDD9,
DHRS9, HSD17B1, TJP2, POM121L2, SEMA3G, ZNF7, OSTF1, PRKACA
